Organism: Mus musculus
Source: Enrichr library Drug Perturbations from GEO 2014
Set type: genes differentially expressed after treatment with a drug or compound
Resource: http://www.ncbi.nlm.nih.gov/geo/

Up-regulated or higher (1622):
Ankrd1, Ldha, Atp5mc1, Npc2, MARC2, Lancl1, Ift81, Arf4, Acot11, Hcls1, Pyurf, Arl6ip5, Apex1, Gm13880, Septin11, Itgb1, St3gal6, Zdhhc12, Ttc3, Chchd6, Gpx4, F13a1, Arpc5, Rac2, Ndufab1,
Inpp5j, Cd200, Tgfb1i1, Gatd3a, Itprid2, Pum3, Cox7c, Gapdh, Serpinf1, Csde1, Mrpl28, Ifnar2, Smpd1, Gm6682, Bhlhe40, Ezr, Ppp2r5b, Aff3, AI851474, Coa5, Mpc2, Exoc3, Tspan3, Rag1, Rrm2,
Sec23a, Mrpl42, Dctn3, Ehd2, Emc7, Plekho2, Hsp90aa1, Nudt8, Csrp1, Ets1, Ppp2r3a, Prmt2ip, Marchf5, Cnep1r1, Kcnj3, Dusp6, Pdhx, Mybpc3, Tardbp, Mpeg1, Fkbp1a, Entpd6, Mtch2, Nek7, Rcan2,
Ezh2, Tsc22d1, Acss1, Copz1, Hic1, Ptgds, Rab7b, Srsf2, Tom1l2, Art1, Ints7, Ntrk2, Tnni3, Ndufb5, Gpc1, Adam15, Dda1, Ndufa12, Dld, Uqcrh, Gm7334, Sycp3, Aif1l, Cdc42, Mtpap,
Lig1, Rab3a, Tomm22, Hspb8, Gm15417, AI415636, Ypel3, Sirt5, Ginm1, Gas2l1, Aldh7a1, Snd1, 4933412E12Rik, Dlat, Pgam1, Cmc2, Matr3, Rab6b, Bgn, Stard10, Mef2c, Mocs2, Ccnd1, Txndc5, Synpo2,
Ppm1g, Uqcrc1, Ctdsp1, Anp32a, Nudt4, Cplx2, Ndufv1, Hmgb2, Clic4, Myh6, Comp, Gcsh, Abhd16a, Ip6k2, Hadh, Mybphl, Idh2, Zwint, Cct3, Mrps7, Ttc9c, Tcta, 2900026A02Rik, Cops9, Akt2,
Bkgd, Bad, Pi16, Tmed9, Pfkm, Fhl2, Eif4a2, Mkks, Chchd7, Tmem182, Rex1bd, Plpbp, Gde1, Ssr1, Col4a2, Gnpat, Psmd3, Cyp4v3, Adrb3, Alg14, Ubr4, Trim47, Auh, Ciao3, Ramp1,
Dnajc3, Usp5, Anxa2, Supt7l, Hsd17b12, Slc25a39, Tor1aip2, Vwc2, Mtap, Usp48, Tmem143, Sf3b4, Obscn, Ppm1a, Mrpl34, Slc6a6, Rsph3b, Get3, Hp1bp3, Eif2b1, Prrc2a, Lpin1, Pfkl, Sc5d, Pcna,
Fzd7, Ca7, Tecr, Ubl7, Csnk1e, Rhoa, Afap1, Hrc, Micos10, Ddt, Mrpl15, Myo18a, Cbr4, Bcl2l11, H2bc24, Coa3, Epb41l2, Fam204a, Bcs1l, Metap2, Rassf1, Slc25a46, Coxfa4, Sparcl1, Fbln1,
Lck, Gm14295, Etfrf1, Ccn3, Ogdh, Cpq, Ccnh, Vamp3, Hmgb1, BC031181, Fbxw16, Hdac1, Wdr1, E2f5, Gfus, Tsfm, Sun2, Prr12, Cox20, Aldoa, Pole3, Ndufa3, Acat1, Vdac2, S100a13,
Vegfa, Rras, Fh1, Rmdn3, Nampt, Sorbs1, Higd2a, Uri1, Arpp21, Baiap2, Ube2a, Cish, Trim28, Pi4ka, Cox7a1, Nudt2, Krt8, Dpm1, Calm3, Igfbp6, Sufu, Cytl1, Pcca, Stradb, Top1,
Anxa6, Agpat3, Retnla, Qars1, Itgb5, Ndufs3, Impdh1, Fbxw11, Nr1d2, Mtarc1, Col6a1, Ndufc2, Ndel1, Atrip, Rraga, Tnks2, Ube3c, Jagn1, Keap1, Sfrp2, Lgals3bp, Lypla2, Ubxn6, Hspb7, Lmnb1,
Ergic3, Casq1, Lamtor5, Htra3, Skp1, Bsg, Oxld1, Gns, Gstm5, Kpna3, Ywhae, Ube2s, Bltp3b, Mrpl35, Smim10l1, Cog6, Ugt1a1, Mapre1, Coq10a, Micos13, Mmd, Pln, Pank1, Gprc5b, Phf2,
Rwdd4a, Etfa, R3hdm1, Cat, Faap20, Idh3g, Bcl11b, Sucla2, Pdk4, Mrpl48, Senp3, H6pd, Tagln, Ntan1, Pik3cd, Spag9, Cplx1, Pptc7, Ccne1, Igfbp5, Slc25a1, Pmm2, Mettl9, Polr1d, H2aj,
Phb1, Vti1b, 1444222_X_AT, Sgta, Ykt6, Man2a1, Kpna6, Ap4s1, Prkce, Upk3b, Ap3s2, Ptger3, Shoc2, Zkscan1, Cpsf1, Vegfb, Aoc3, Rab3d, Myadm, Srp68, Sulf2, Lgr4, Ppif, Prdx3, Nfe2l1,
Mylk, Timm22, Islr, Acsl5, Cdc42bpb, Ssr3, Mpnd, Actn2, H2bc4, Sar1a, Dmpk, Pcnt, Isca1, Suclg2, Apoo, LOC100505088, Raf1, Ube2e3, Arhgap27, Glo1, Srl, Trim35, Kng1, Mccc1, Stom,
Med18, Dcbld2, Baz1b, Cdc16, Armc8, Pafah2, Ptbp1, Uqcr11, Suclg1, Ptov1, Casp14, Irf1, Tlcd2, Ppp1r37, Calu, Ap2a2, Ppm1b, Ptch2, Lztr1, Tomm40l, Proca1, Akirin1, Anxa7, Alas2, Bckdk,
Xpo4, Fndc3b, Lbh, Tmem167, Phlda3, Gpr146, Gatad2a, Dnajc10, Ost4, Carhsp1, Nedd4l, Hnrnpa3, Rgcc, Pfn1, LOC100048884, Postn, Hdac11, Tspan18, Acadm, Amacr, Dhrs7, Sdha, Eno3, Cd151, Myom1,
Dhrs3, Rassf3, Usp18, Adprh, BC023829, BE634581, Tnfrsf12a, Hfe, Egln1, Stat5a, Scarb2, Gpd1l, Col14a1, Col3a1, Cd3e, Pnkd, Atf4, Lat, S100a6, Itpa, Emc10, Wwp1, Tmem176a, Arxes1, Ucp3,
Sbk1, Tsc22d3, Spart, Dennd5a, Blvra, Mrps24, Cmya5, Ppp2r3c, Rnf11, E2f2, Usp8, Mcur1, Trpc4ap, Pcyt2, Actn1, Phyh, Zdhhc6, Garin2, Fahd2a, Ttn, Isca2, Nup93, Rtp4, Atp6v0e, Lpp,
Esrra, D5Ertd579e, Mat2b, Igf2r, Eif3k, Dgat2, Arfip2, Por, Sdhc, Uqcrc2, Cdk2ap1, Agpat1, Ankrd50, H1f0, Polr2m, Pou6f1, Setx, Arhgap24, Fabp3, Psmd8, Cryab, Myh4, Aurkaip1, Rps4l, Ppip5k1, S100a1,
Trp53inp1, Alkbh7, Hsd17b4, Igbp1, Ptms, Kcnk3, Cd248, Ccl25, Nob1, Pdhb, Dnajc17, Tmbim4, Slain2, Reep5, Rnf38, D8Ertd738e, Srr, Samm50, Rmnd5a, Nme3, Anp32e, Lsm7, Fblim1, Ckmt2, Shb,
Top2b, Bbln, Zfand3, Nedd8, Igkv6-20, Pnmt, Clstn3, Abca9, Lactb2, Aebp1, Gas1, Tef, Rgl2, Atp6v1g1, Kat6a, Rmdn1, Uqcrb, Acat3, Mrps14, Irf7, Oaz1-ps, Id2, Gm11702, Gtf2h5, Pex13,
GM19974, Fam20c, Cic, Rusc1, Aamp, Acaa1b, Prkaca, Me1, Mrto4, Prkar2a, Arl2bp, Tm4sf1, Ppp6c, Mgp, Dclk1, Med10, Col1a2, Timm50, Col1a1, Pgam2, Gnai2, Tmem223, Mid1ip1, Grb14, Mrpl41,
Sptlc1, Ubxn2a, AW488605, Mipep, Eif4e2, Myh7, Mpc1, Cygb, Prg4, A630038E17Rik, Slc25a19, Pgd, Plagl1, Dcaf8, Arl6ip1, Dctn5, Eno1b, Klra21, Klhdc3, Pdzd11, Btbd1, Pkd1, Mtx2, Rarres2, CYHR1,
C1qtnf12, Gpr155, Hk2, Hras, 9530004M16Rik, Hspa9, Gm9790, Loxl1, Rasgrp2, Hps1, Chchd3, Mxra8, Dnmt1, Ctsb, Dnaaf9, Ugp2, H2-Q10, Lss, AI987944, Fmod, Arcn1, Cd4, Fdps, Klhdc10, Ptpn1,
Ndufs2, Nr2c2, Cast, Ccr9, Rflna, Slc2a5, Ccl9, Mgrn1, Rad23a, Col5a1, Bccip, Nono, Vldlr, Fermt2, Ppp2r5a, Chpt1, E2f6, Pdcl, Ndufb8, Pgm2, Sdhb, Dpf2, Alyref, Copb2, Tbc1d9b,
Wars1, Inppl1, Psenen, Casq2, Ptpn21, Dhrs4, Pkia, Stard3, Elavl1, Itga8, Spcs1, Echs1, Rap1gap, Coq7, Tmem254, Ccdc3, Mrpl14, Canx, Hspb6, Paqr9, Adcy3, Psph, Parm1, Glrx5, Klhl22,
Eln, Cd209f, Ppp2r1a, Ogn, Nudt21, Dnajc8, Arrdc1, Cav1, Smim11, Septin7, Ndufb11, Elovl3, Rbp4, Cyfip1, Pdzd2, 4930556A12Rik, Acads, Rab14, Gbp2, Tfrc, Galnt2, Tmem160, AI837181, Atp5mc2, Tomm5,
Gm6756, Cd34, Pdap1, GM19558, Syde1, Lynx1, Ube2l3, Mmadhc, Wsb2, Rdh5, Opa1, Pid1, Ctsd, G6pdx, Sspn, AU040320, Hmgxb3, Atp5pf, Rnf146, Hcfc1r1, Spint2, Got1l1, Sh2b1, Ikzf1, Decr1,
Ppp4c, Ms4a4c, Cycs, Aacs, Vma21, Ncbp1, Lipt1, Pank3, Myo1c, Antkmt, 3000002C10Rik, Nek9, Itpk1, Sema3f, Tomm70a, Gtpbp2, Sowahc, Znhit1, Ube2n, Apol6, Cpe, Ndufb4c, Lgals9, Nacc1, Plxdc2,
Sun1, Ptgr2, Dkc1, BC029214, Galnt16, Atl2, W45978, Aga, Slc48a1, Nckap1, Dnpep, Sost, Nol3, Pde4dip, Cers2, Bcap31, Ndufa9, Cdc34, Ptgis, Tle5, Psme4, Mfap1a, Ak2, Cd8b1, Pakap,
2300009A05Rik, Psmb2, Atp2a2, Yaf2, Sec23b, Acat2, Trp53i11, Dyrk1b, Rab5if, Ctcf, Rhob, Cox10, Dad1, Acsf3, Rab28, Elovl6, Srp54c, Ndufaf4, Capza1, Lman1, Rpl7l1, Rab5a, Mrpl58, Pvalb, Hadha,
Atox1, Atp5po, Hectd1, Grsf1, Plac8, Tmem147, Amd1, Pcyox1, Mrps23, AA204020, Ppm1k, Mboat7, Dbp, Ecd, Fgfrl1, Pdk1, Rnf181, Cdk9, Atp6v1f, Glg1, Cd8a, Cd59a, Emc6, Mrpl27, Rcn2,
Sh3bgrl, Adissp, Tlcd1, Sft2d1, Cs, Myl4, Phf5a, Tmem86a, Uqcrfs1, Fmc1, Mrpl32, Mia2, Col5a3, Ap1s1, Pitpnb, Ep300, Gsk3b, Rbm28, Leprot, Cnot6, Rab11b, Tcap, Ccnd3, Ifit3, Ltbp4,
Nrip2, Nudc, Txnip, Tnnt2, Tatdn1, Idh3b, Rabggta, Ubc, 9530068E07Rik, Tsg101, Nppb, Stmn1, Dctn6, Slc25a11, Selplg, Rbpms2, Pam, Ube2v1, Hrk, Rock1, Tfe3, Srsf3, Idh1, Tns1, Rbm25,
Psma7, Spp1, Bst2, Cse1l, Numa1, Map7d1, Btd, Pik3r1, Rnf5, Mrps31, Ndufb2, Ndufa8, Serpinh1, H1f2, Upk1b, Gabarapl2, Ccdc71, 1600014C10Rik, Top3b, Cox8a, Bnip2, Isoc1, Slc25a4, Brap, Cog1,
Nutf2-ps1, Atp6v1a, Gas6, Mea1, Msi2, Ap1m1, Map2k7, Slc16a1, Rnf166, Ttyh3, Aplnr, Myl2, Slc12a4, Aldh1l1, Tspan31, Ucp2, Qng1, Eef1a2, Ptp4a1, Dhrs7b, Naxe, Fhl1, Nsfl1c, Snx10, Bola3,
Pygo2, Slc26a2, Tusc1, Caprin1, 2310061I04Rik, Ndufs5, Nnt, Pkd2, Mrpl4, C030006K11Rik, Paics, Ppp1r18, Usf2, Mbtps1, Hk1, Mcee, Adgre1, Nudt18, Gm2a, Pex19, AI504432, Clasrp, U2af2, Mtch1, Psap, Eftud2,
Tgfbr2, Pskh1, Fads3, Itgbl1, Ercc1, Sox4, Psmb7, Rtn4rl1, Etfdh, Cdk16, Hp, Bckdha, Slc24a3, Cdc20, Zfp444, Ppp1cb, Tcf25, Deptor, Col6a2, Ptges3, Ppp1r14b, Mrps10, Ndn, Stag2, Hspg2,
Cdca7, Dcaf6, Drc8, Coq9, Kcnh3, Bet1, Eif5a, Ap2b1, Mfn1, Hmga1b, Usp2, Gm10221, Ttc7b, AA216953, Trav9d-3, Cgrrf1, Gpi1, Sema4d, Tnnc1, Gclm, Myh2, Gng12, Sting1, Mrpl39, Otop1,
Fat1, Timm44, Nabp1, Snx3, Tmt1a, Trabd, Fstl1, Ccn2, Fkbp9, Drap1, Cyb5b, Srebf1, Aph1a, Cyrib, Fech, Morf4l1, Mtss1, Sars1, Idh3a, Acss2, Ltf, Cyb5r3, Eif4e, Sod2, Ccnl2,
Igfbp4, BC090627, Rgs5, Tmem9b, Angptl2, Prdx6, Smdt1, Agpat2, Chchd2l2, Cks1b, Brcc3, Ccn1, Jun, Prdx2, Dsg2, Ryr2, Strn3, Ppp5c, Cryl1, Tpi1, Ywhag, Mgst2, Plac9, Rab18, Arhgdia,
Fundc2, Itih5, Clic5, Hemk1, Rnf14, Xaf1, Thy1, Psmb5, Nfu1, Tcrb-J, Mdm2, Mrps6, BC003965, Ptges2, Entpd4, Dhx38, Mrpl9, Mettl26, Zhx2, Pebp1, Taldo1, Poldip3, Surf4, Csnk1d, Coq10b,
Rdx, Atp5f1a, Mrps35, Orm1, Ccdc142, Immt, Pet100, Fn1, Tnfaip3, Rac1, Mtres1, Acacb, Trp53inp2, Ormdl3, Col8a1, Kdg4, Jph2, Golm2, Ube2m, Slmap, Kcmf1, Serpine2, Nat8l, Akap8, Sp100,
Timm17a, 4930563E22Rik, Smpx, Fgfr1, Ptprf, Mapk6, Nfs1, Rspry1, Atp1a3, Acad11, Sbf2, Phgdh, Mrps21, Adipor2, Psma2, Uqcc1, Ankrd27, Arhgef7, Traf5, Aplp2, Ube4b, Mtfr1l, Mlf2, Gstk1, Lamtor3,
Thrsp, Mmut, Dock8, Slc2a4, Ppp1r3b, Hnrnpc, Ankrd23, Calr, Gpd1, Edem1, Tfg, Clybl, Strn4, Casp8ap2, Nherf2, Ptdss2, AW549877, Ifi27l2a, Ifitm2, Ap3d1, LOC665506, Fgfr1op2, Gja1, Ech1, Ociad1,
Gmnn, Iqsec1, Vamp7, Vps29, Rhoq, Igtp, Bckdhb, Pkm, Mrpl16, Myl1, Lipe, Fdx1, Nsdhl, Ankrd40, Fkbp4, Dag1, Pf4, Cox15, LOC100505173, Zcchc2, Gna12, Csrp3, Tmem184b, Utp3, Stx6,
Gstm2, Rnf13, Svil, Tnxb, C1d, Ghitm, Prkar1a, Foxj3, Fars2, Ppp6r3, Iftap, Synpo2l, Tial1, Atf5, Ruvbl2, Scd2, Nudt3, Fxyd1, Ctnnb1, Hnrnpl, Slc38a10, Ndufs1, Rasl12, Gbe1, Gm10774,
AW122978, Ipo8, Slc35a2, Dvl1, Emc4, Ccna2, Gfm1, Dnajb4, Kif21b, Irf2bp2, Sparc, Iscu, Dynll2, Sar1b, Fcer1g, Gmfg, Nid1, Khsrp, C1qa, Dnajc15, Lrp10, Sec14l1, Ctsl, Igfbp7, Snurf,
Id4, Tbata, Dap, Gnai1, Carnmt1, Npepps, Ndufa6, Arhgap29, Slc20a2, Naa38, Vdac3, Mff, Iqsec2, Uba2, Uba1, Lasp1, Poldip2, Ccdc80, Mup19, Babam2, Laptm4a, Tmem65, Npr3, Ctnna1, Rheb, Akr1b10,
Lep, Elp2, Nap1l4, Rab2a, Ndufs4, Ergic1, Tmem79, Inpp5d, L2hgdh, Coro1b, Plekhg3, Sema3c, Pgk1, Ldhb, Afg3l2, Sema4a, Comt, Glyr1, Kdelr1, Prss16, Atp5f1b, Slc25a35, Rtn4, Cald1, Tcf7,
Rere, Plin2, Siva1, Trim33, Jund, Mknk2, Ube2d2a, Fam120a, Arih2, Rcbtb2, Churc1, Marchf2, Adh1, Ipo7, Ly6a, Ankrd13a, Tsc22d4, Pdgfd, Themis, Ctsz, Prkab1, Nr1h2, Acaa2, Smim20, Selenof,
Slc71a2, Ncoa1, Lamb2, Srsf9, Etf1, Septin2, Olfm1, Dntt, Atf7ip, Casp6, Slc25a10, 5031439G07Rik, Nol12, Atp5mj, Sln, Nexn, Cdc50a, Atp2a1, BC052688, Ltbp1, Sars2, Nxph4, Mecr, 2810416G20Rik, Bicd2,
Eif4ebp2, Atp5pb, Cidea, Ube2h, Yap1, Mfn2, Hsdl2, AV024133, Ube2b, Mdh2, Hdlbp, Commd5, Il11ra3, Myb, Srp14, Mien1, Ak1, Bcam, Picalm, Rap1a, Sf3b6, Trak1, Ramac, AU040583, Cr1l,
Arsb, Cmss1, Eif2b4, Arf1, Cln8, Hamp, Cmtm7, Rad21, Crebrf, Aqp11, Acly, Fbln5, Rnf139, Myl7, Dlst, Mrpl17, Nsrp1, Flot2, Pfdn2, Mapkapk2, Elp5, Rdm1, Adipor1, Rpp21, Ubr5,
Tmbim6, Selenok, Tmem14c, Gpt, Dpagt1, Mat2a, Ahcyl1, Smarcd2, S100b, Arhgef12, Nop10, Dek, Eif3j1, Psmd6, BC056474, Sh3kbp1, Fam174a, Kif22, Sumo1, Cstf3, Crip1, Pls3, Galm, Mb, Taok1, Kcp,
Cd81, Mtln, Sin3b, Col18a1, Sdc2, Ahcy, Mrpl57, Hmgb3, Prelp, Aco1, Slc25a51, Ndufb10, Pdpr, Serf2, Coq8a, Hspe1, Acyp2, Cnot10, Eif4g1, Fam76a, Pdk2, Efnb1, Dap3, Polrmt, Immp2l,
Inpp5a, Zdhhc7, Myoz2, Ap3s1, Cnst, Ndufa7, Arf6, Aifm2, Ace, Tfeb, H2-K1, Sod3, Gpd2, Ak3, Chrac1, H2az1, Mlxipl, Sf3a2, Ndufb6, Nudt7, Tmem120b, Corin, Trdn, Timm10, Slc25a5,
Nsun2, Esd, Cfl2, Pex16, Pex5, Mdp1, Cux1, Ldah, Atp5mk, Mtor, Myo10, Pygl, Letmd1, Ciao2a, Txnrd2, Pclaf, Myoz1, Akr7a5, Hectd3, Lias, Tbc1d22a, Myom2, Mir22hg, Cox6a2, Prxl2b,
Srpra, Aprt, Sash1, Atf1, Mzt1, Clptm1, Mgst3, Ppp1r16a, Txn2, 5031425E22Rik, Bfar, Timp2, Ap3b1, Faim, Sorl1, Lmod2, Ifi27, Castor1, Dhcr7, Ncaph2, Hibch, Eif4a1, Hadhb, Dpt, Vps41,
Tmed1, BC005537, Pmvk, Tbc1d31, Tmem45b, Ndufa11, Ubqln4, Sae1, Flot1, Gid4, Chmp4b, Ltbp2, Dazap1, Trim54, Trappc4, Dnaja3, Atp6v0c, Lonp2, Csrp2, Vdac1, Sdhd, Ciapin1, Sprtn, Tpm1, Cryz,
Vat1, Msra, Uqcr10, Alb, Aldh1a7, Lrpap1, Sptan1, Epn1, C1qb, Endou, Eif2s3x, Urod, Afg1l, Mad2l2, Echdc1, Lipa, Acadvl, Tacc1, Chchd4, Scamp2, Tars2, Akap6, Lrp1, Doc2g, Ankrd12,
Msn, Odad4, Mvb12b, Ube2z, Impdh2, Cdo1, Tmem135, Ptpmt1, Ndufa5, Pcolce, Hspd1, Mdh1, Pom121, Park7, Mlec, Pccb, Glmp, Stard7, Rab11fip5, Slc61a1, Pdha1, Satb1, Actc1, Lyn, Cib2,
Csnk2a1, Fzd4, Capza2, Trappc6a, Ddah2, Ddx5, Oxa1l, Cisd3, Zdhhc14, Cyc1, Mcm4, Sdhaf2, Rbpms, Mapk3, Cpt2, Ptcd3, Sort1, Msrb1

Down-regulated or lower (1034):
1420172_AT, 1425469_A_AT, 1426060_AT, 1426061_X_AT, 1435789_X_AT, 1435872_AT, 1458382_A_AT, 1700003E16Rik, 2410006H16Rik, 2700079J08Rik, A130040M12Rik, Loricrin, Abhd17b, Abhd2, Abracl, Acaca, Acadl, Aco2, Acsl1, Acta1, Actb, Actg1, Actr2, Actr3, Ada,
Adcy7, Adig, Adipoq, Ager, AI642124, Aimp1, Akap13, Akr1a1, Akr1b1, Alas1, Aldh1a1, Aldh2, Aldh3a1, Ammecr1l, Anapc13, Anapc5, Ap2s1, Api5, Apmap, Apod, Aqp1, Arf3, Arfgap2, Arglu1, Arhgap9,
Arhgdib, Arhgef3, Arid2, Arl4a, Arl5a, Arpc1b, Arpc2, Arpc5l, Asns, Asprv1, Atad3a, Atp11b, Atp1a2, Atp1b1, Atp1b3, Atp5f1c, Atp5f1d, Atp5f1e, Atp5mc3, Atp5me, Atp5mf, Atp5pd, Atp6ap1, Atp6ap2, Atp6v1b2,
Atp6v1c1, Atp6v1e1, Atxn10, AU020206, AV020412, AW112010, B230114P17Rik, B2m, Bag1, Bank1, Basp1, Baz1a, BB144871, BB167055, BB207611, BB303582, BB662083, BB794742, BC004004, BC004065, BC021831, BC094435, Bcl6, BG065719, BG069607,
BG083989, BG862223, BG976607, Birc3, Bltp2, Bmpr2, Bms1, Bnip3, Bnip3l, Bola2, Bpifa1, Bpifb1, Bpnt2, Bptf, Brd2, Brd4, Bscl2, Btaf1, Btg1, Btla, Bub3, Bud31, Bzw1, C3, Ca3,
Calm1, Calm2, Calm4, Calml3, Capg, Capn15, Capzb, Cbr2, Ccar1, Ccl19, Ccl21b, Ccl5, Ccnd2, Ccni, Ccnl1, Cct2, Cct4, Cct6a, Cct7, Cd19, Cd1d1, Cd22, Cd24a, Cd37, Cd44,
Cd47, Cd52, Cd53, Cd74, Cd79b, Cdk4, Cdkn1a, Cdkn2c, Cds2, Cebpb, Celf2, Ces1d, Cfd, Cfl1, Chchd10, Chchd2, Chgb, Chl1, Chmp6, Chuk, Cidec, Cisd1, Clcn3, Clcn5, Clk1,
Clpp, Clta, Clu, Cmpk1, Cnbp, Cndp2, Cnfn, Cnih1, Cnn2, Cnn3, Cnot6l, Cnpy2, Cntd1, Col4a1, Coro1a, Cotl1, Cox14, Cox19, Cox4i1, Cox5a, Cox5b, Cox6a1, Cox6b1, Cox6c, Cox7a2,
Cox7a2l, Cox8b, Cp, Crat, Crct1, Crim1, Crip2, Crispld2, Crls1, Csf1r, Csnk1a1, Csnk2a2, Cst3, Scp2, Ctla2a, Ctla2b, Ctsa, Ctsh, Ctss, Cxcl13, Cyb561, Cyp2e1, Cyp2f2, Cyp4b1, Cysrt1,
Cytip, Cyth1, Dbh, Dbi, Dcn, Ddc, Ddr1, Ddx39a, Ddx39b, Ddx3x, Defb4, Depp1, Derl1, Des, Dgka, Dgkz, Dhx15, Dhx9, Dio2, Dlc1, Dmkn, Dnaja1, Dock9, Dpysl2, Dsc1, Dsp,
Dus1l, Dynll1, Dynlt1a, E430024C06RIK, Ebf1, Eci1, Edf1, Eef1a1, Eef1b2, Eef1d, Eef1g, Eef2, Efemp1, Efhd2, Egln2, Ehmt1, Eid1, Eif1, Eif2s1, Eif2s2, Eif3a, Eif3c, Eif3e, Eif3f, Eif3g,
Eif3h, Eif3i, Eif4b, Eif4e3, Eif4ebp1, Eif4g2, Eif4h, Eif5, Elavl2, Ell2, Elob, Elovl1, Elovl5, Emc3, Eng, Epas1, Epc1, Epsti1, Erdr1x, Ergic2, Erh, Ermp1, Errfi1, Evi5, Evl,
Ewsr1, Exoc6, F3, Fabp4, Fabp5, Fam25a, Fasn, Fau, Fcmr, Fdft1, Fem1b, Fen1, Fermt3, Filip1l, Fip1l1, Flna, Fmo1, Fmo2, Fnta, Foxo1, Foxo3, Foxp1, Fscn1, Fth1, Ftl2-ps,
G0s2, G3bp2, Gadd45b, Gapvd1, Gas5, Gatad1, Gdi2, Gimap4, Glipr1, Glud1, Glul, Glycam1, Gm10269, Gm10335, Gm12191, Gm12481, Gm13363, Gm13430, Gm16409, Gm17669, Gm19579, GM2397, Gm3150, Gm3579, GM3601,
Gm4076, Gm4354, Gm5526, Gm5805, Gm6402, Gm6788, Gm8221, Gm8894, Gm9222, Gna13, Gnas, Gnb2, Gng5, Gnl3, Golga7, Golph3, Gpam, Gpx1, Gpx3, Gpx8, Grina, Gripap1, Grn, Gsn, Gsta4,
Gstm1, Gsto1, Gstp1, Gtf2i, H13, H19, H2-Aa, H2-Ab1, H2-D1, H2-DMb2, H2-L, H2-Ob, H2-Q6, H2-Q7, H2-T11-ps, H2ac19, H3f3a, H3f5, Hagh, Hars1, Hba-a2, Hbb-bs, Hexb, Hibadh, Hif1a,
Hint1, Hmgcs1, Hmgn1, Hmgn2-ps1, Hmgn3, Hnrnpa2b1, Hnrnpab, Hnrnph1, Hnrnpk, Hnrnpr, Hnrnpu, Hnrnpul1, Hsd11b1, Hsd17b10, Hsp90ab1, Hspa1b, Hspa4, Hspa5, Hspa8, Hspb1, Htr3a, Hycc2, Hyou1, Icam1, Ifi203,
Ifi30, Ifi35, Ifi47, Ifitm1, Igh-VJ558, Ighg, Ighg1, Ighg3, Ighm, Ighv14-2, Igk, Igkv12-46, Igkv15-103, Igkv4-55, Igkv6-14, Igkv6-15, Igkv6-23, Igkv8-30, Igkv9-120, Iglc2, Iglc3, Iglv1, Ik, Il10rb, Il4i1b,
Il7r, Ino80, Ints5, Ints6, Iqgap1, Irak1, Irf8, Itm2b, Ivns1abp, Jade2, Jak1, Jak2, Jchain, Jpt1, Kbtbd11, Kcna1, Kdelr2, Kdm6b, Kif5b, Kifbp, Klc1, Klf2, Klf4, Klf9, Klhl24,
Kmt2c, Kmt2e, Kpnb1, Krt13, Krt15, Krt4, Krt5, Krtcap2, Krtdap, Kxd1, L1cam, Lamb1, Lamp2, Lamtor1, Laptm5, Lce3a, Lce3c, Lce3f, Lgals1, Lgals3, Lgals7, Lifr, Limd2, LOC100044627, LOC100048117,
LOC100048552, LOC100503055, LOC100503721, LOC100504949, LOC100505087, LOC100505293, LOC433053, LOC544903, Lpl, Lrrc8c, Lsm6, Ltbp3, Luc7l2, Luc7l3, Ly6c2, Ly6d, Ly6e, Ly86, Lypd5, Lyz1, Lyz2, Macroh2a1, Bap1, Mak16, Malat1,
Man1a, Map1lc3b, Map2k3, Mapk10, Marchf7, Marcks, Marcksl1, Marco, Marveld1, Mbnl1, Mcf2l, Mcl1, Mex3c, Mfap3l, Mfge8, Mgll, Mgst1, Mif, Mkrn1, Mndal, Morf4l1-ps1, Morf4l2, Pfn2, Mrpl11, Mrpl24,
Mrpl30, Mrpl44, Mrpl51, Mrpl52, Mrps15, Ms4a1, Ms4a4b, Ms4a6b, Mt1, Mt2, Mt4, Mtdh, Mtm1, Mtpn, Mtx1, Mybbp1a, Mycbp2, Myh1, Myh8, Myh9, Myl12b, Myl3, Mylpf, Mzb1, Naca,
Nap1l1, Ncbp2as2, Ncor1, Ndfip1, Ndrg1, Ndrg4, Ndufa1, Ndufa13, Ndufa2, Ndufb7, Ndufb9, Ndufc1, Ndufs7, Ndufs8, Ndufv2, Ndufv3, Neat1, Nedd4, Nefl, Nfia, Nfix, Nfkbia, Nherf1, Nhp2, Nip7,
Nipbl, Nipsnap2, Nme1, Nme2, Noct, Nop53, Notch2, Npm1, Cnp, Npy, Sf1, Nrp1, Ntmt1, Nucks1, Nucleolin, Oas1a, Oaz1, Odc1, Osbpl9, Oxct1, Pa2g4, Pabpc1, Pabpc4, Pabpn1, Pcbd2,
Pcbp1, Pcbp2, Pcbp3, Pck1, Pcnp, Pcsk1n, Pcx, Pdcd4, Pdcd5, Pde3b, Perp, Pex6, Pfdn5, Pfkfb3, Phb2, Phc2, Pim1, Pim3, Pisd-ps1, Pisd-ps3, Pitpnm1, Pkig, Pkp1, Plaat3, Plekha2,
Pnn, Pnpla2, Pnrc1, Polr2k, Ppa1, Ppa2, Ppara, Ppargc1b, Ppia, Ppib, Ppp1ca, Ppp1cc, Ppp1r2, Ppp1r8, Ppp2ca, Ppp3ca, Ppp3r1, Prdx1, Prelid1, Mbp, Prickle4, Prkag1, Prkar1b, Prkar2b, Prkd2,
Prpf19, Prpf8, Prph, Prr13, Prxl2a, Psapl1, Psat1, Psma3, Psma5, Psma6, Psmb1, Psmb3, Psmb4, Psmb8, Psmb9, Psmc4, Psmd11, Ptma, Ptp4a2, Ptpn12, Ptpn6, Ptprc, Pttg1, Pum1, Pum2,
Pycard, Qdpr, Qki, R3hdm4, Rab11a, Rab6a, Rab7, Rack1, Ralb, Ran, Rasgrp3, Rbbp4, Rbbp7, Rbm3, Rbms3, Reep3, Reg3g, Retn, Retreg1, Rflnb, Rgs2, Rnaset2a, Rnf10, Rnf187, Rnf7,
Rnpepl1, Rnps1, Romo1, Rpgrip1, Rpl10, Rpl10a, Rpl11, Rpl12, Rpl13a, Rpl14, Rpl14-ps1, Rpl15, Rpl17-ps10, Rpl17-ps9, Rpl18, Rpl18a, Rpl19, Rpl21, Rpl22, Rpl23a, Rpl24, Rpl26, Rpl27, Rpl27a, Rpl28,
Rpl3, Rpl31, Rpl31-ps17, Rpl32, Rpl34, Rpl35, Rpl36, Rpl36a, Rpl36al, Rpl37a, Rpl37rt, Rpl38, Rpl39-ps1, Rpl4, Rpl41, Rpl5, Rpl6, Rpl7, Rpl7a, Rpl8, Rpl9, Rplp0, Rplp1, Rplp2, Rpn1, Rps10,
Rps11, Rps12, Rps12-ps24, Rps13, Rps13-ps5, Rps14, Rps15, Rps15a, Rps16-ps2, Rps17, Rps18, Rps18-ps6, Rps19, Rps2, Rps2-ps6, Rps20, Rps21, Rps23, Rps24, Rps25, Rps26, Rps27a, Rps27l, Rps27rt, Rps28,
Rps29, Rps3, Rps3a2, Rps4x, Rps5, Rps6-ps4, Rps7, Rps8, Rps9, Rpsa, Rptn, Rsrp1, Rtn3, Rtraf, S100a16, S1pr1, S1pr3, Samhd1, Sap18b, Saraf, Sav1, Sbsn, Scaf11, Cd36, Scd1,
Scel, Scgb1a1, Scgb3a1, Scgb3a2, Scyl1, Sdc1, Sdc4, Sdf4, Sdhaf4, Sec11c, Sec24c, Sec61a1, Sec61b, Sec61g, Sec62, Selenbp1, Selenop, Selenos, Selenow, Sell, Sem1, Sephs2, Serbp1, Serinc3, Serp1,
Serpina3g, Serpinb12, Serpinb6a, Sesn3, Set, Sf3b1, Sf3b2, Sftpc, Sftpd, Sgk1, Sgms1, Sh3bgrl3, Sh3glb1, Sh3pxd2a, Shisa5, Shkbp1, Sirt2, Sirt7, Skic8, Slc25a20, Slc25a28, Slc25a3, Slc2a3, Slc30a1, Slc38a2,
Slc39a1, Slc3a2, Slc44a1, Slc4a4, Slc50a1, Slc6a2, Slfn2, Slpi, Smad4, Smim14, Snap25, Snhg8, Snrnp27, Snrpb, Snrpd2, Snrpe, Snrpg, Snu13, Snx17, Snx2, Snx5, Sod1, Son, Sp1, Sprr1a,
Sprr2a2, Sprr3, Sptbn1, Srgn, Srrm2, Srsf1, Srsf6, Srsf7, Ssrp1, Stat3, Steep1, Stk17b, Stmn2, Stmn3, Stmp1, Stt3b, Stub1, Sult1a1, Sumo3, Syngr2, Sypl1, Syt1, Tagln2, Taok3, Tap1,
Tapbp, Tax1bp1, Tbc1d20, Tbca, Tbcd, Tceal9, Tcerg1, Tcim, Tcl1b3, Tcn2, Tent2, Tgfbi, Tgm2, Tgm3, Tgoln1, Tgtp2, Th, Them5, Timp3, Tkt, Tle3, Tm9sf3, Tmed10, Tmed2, Tmem109,
Tmem123, Tmem176b, Tmem64, Tmsb10, Tmsb4x, Tmt1a2, Tnk2, Tnnc2, Tnni2, Tnnt3, Tnrc6a, Tnrc6c, Tob2, Tomm20, Lcp1, Tpm2, Tpm3, Tppp3, Tpr, Tpt1, Tra2b, Trappc8, Trf, Trim2, Trim27,
Trip12, Trir, Trmt1, Tspan13, Tspo, Tuba1a, Tuba1b, Tubb2a, Tubb5, Tufm, Txn1, Txndc17, Txnl4a, Ubap2l, Ubb-ps, Ube2d3, Ube3a, Uba52, Uchl1, Ucp1, Unc50, Use1, Usp22, Usp32, Vezf1,
Vim, Vps28, Wdfy4, Wdr45b, Wdr6, Wfdc2, Wnk1, Xbp1, Xist, Xpo1, Ybx1, Ybx3, Ythdc1, Ywhab, Ywhaq, Ywhaz, Yy1, Zbtb16, Zbtb20, Zc3h11a, Zc3hav1, Zcchc7, Zdhhc18, Zfp36l1, Zfp36l2,
Zfp526, Zfp617, Zfp622, Zfp703, Zfp706, Zfp871, Zmynd8

Gene list: captopril mus musculus gpl1261 gds3683 chdir
Study: GDS3683
